Set: LJP006 A375 24H-nintedanib-0.37
Species: Homo sapiens
Database: Enrichr library LINCS L1000 Chem Pert
Set type: genes differentially expressed after treatment with a drug or compound
Resource: https://clue.io/

Up-regulated or higher (54):
ACSL1, AK4, ALDH1A1, BEX4, BHLHE40, CAST, CCL20, CEACAM6, CFI, CHN1, CTSB, CX3CR1, DDAH1, DDX3Y, EIF1AY, EIF5A, ENO2, FDFT1, GALNT12, HMGCS1, ICAM1, IDH1, IGF2BP3, ITGAM, KDM5D,
KIFBP, LDLR, MAGEA3, MGST3, MITF, MME, MSMO1, MTSS1, NT5E, PROS1, PSPH, PTGDS, RCAN2, RGCC, RHOV, RNASE4, RND3, RNF128, SCGB1D2, SCGB2A1, SLC2A3, SORD, SPP1, STAT3, STEAP1,
TMEFF1, TSKU, TUBA1A, VNN1

Down-regulated or lower (50):
ABCC5, ALDH1A3, AREG, AXIN1, CA1, CA2, CCL18, CCR7, CD27, CRLF1, CXCL12, DNAJC12, FABP4, FCER1A, GADD45B, H2AC6, HBB, HSPH1, ID1, IGFBP5, ITM2C, JCHAIN, KRT14, KRT17, KRT18,
KRT5, KRT6A, LTBP3, MAP4K4, MEG3, MFAP5, MGP, MS4A1, NPY1R, NR3C1, NRIP1, PAN2, POSTN, PPP3CA, PTHLH, RGS13, SDC1, SELENOP, SEMA4C, SLC5A6, TNC, TNFRSF17, VAMP8, VCAN, VOPP1
